Cell-essential genes in LoVo
Homo sapiens, BioGRID ORCS

Genes with a Scaled Bayesian Factor (BF) greater than 0 were identified as fitness genes (hits) for this cell line in this CRISPR screen. The modified BAGEL analysis computed gene-level BFs by the sgRNAs by averaging them instead of summing them. A 5% FDR threshold was used.

Cells: LoVo (Colonic Adenocarcinoma Cell Line)
Setup: Timecourse, 14 Days
Phenotype: cell proliferation
Library: Human CRISPR Library v.1.1 (CRISPRn, knockout, Cas9)
Format: Pool, negative selection
Genes scored: 17995
Analysis: BAGEL
Hit criterion: Score.1 (Bayes Factor) > 0.0
Study: Behan FM (2019), PMID 30971826

Hits (1503):
RPS16, PSMA6, SDE2, RPL7A, DARS1, WEE1, VPS25, UPF2, UBL5, TOP1, ELOC, SPC25, SNRPG, SNRPD3, SNRPA1, SF3B5, SF3B3, RSL24D1, RRM1, RPS20, RPS15A, RPS15, RPL8, RPL5, RPL37A,
RPL34, RPL31, RPL30, RPL3, RPL23A, RPL21, RPL17, RPL15, RPL13, RPL12, RPA1, RGPD6, RAN, PSMB6, PRPF19, PPIAL4G, POLR2B, PHF5A, PHB2, ORC6, NPIPA5, SNU13, LCE1E, KIF11, HSPA8,
HNRNPL, H2BC15, FAU, FAM86B1, EIF3F, EEF1A1, COPS5, CDC27, CCT6A, BCL2L2-PABPN1, ANAPC10, SRP54, NARS1, SPC24, PHB1, RPL6, PCNA, PFDN6, AURKB, POLR1F, CDK1, RPS3, PSMA3, NCBP2, UBE2I,
RPS23, WDR74, SRSF3, EIF4A3, RPS12, PDPK1, CIAO3, NEDD8, PPIL2, NDUFC2-KCTD14, KIF18A, ATP2A2, RPL11, EEF2, SACM1L, GTPBP4, SRSF2, CLP1, ATP6V0D1, CDC7, CPSF3, RPA3, GINS1, CCNK, RAD1,
PLK4, IMP3, RPS18, MARS1, VCP, PLK1, SF3B6, CSE1L, ABCE1, PMF1, POP5, SUPT5H, ATP6V1A, PSMA7, RTF2, SRSF7, PPWD1, LAS1L, KARS1, EIF1, SRP19, SARS1, POLR2F, EIF3B, PUF60,
UBTF, POLR2A, DAD1, POLR3A, HNRNPK, PRELID3B, RPS8, GMPS, WDR77, RPS4X, DHX9, CDC16, PMPCA, RPL26, YARS1, SRSF1, RPSA, RPL23, GSPT1, TTC27, RAC1, KIF23, CCT3, POLR1H, PRPF38A,
YBX1, DYNLRB1, RPL36A, ATP6V0C, WDR75, SNRPF, RPF2, RAD17, XAB2, H2BC21, H2BC7, TSR2, POLD1, RPL36, MCM7, RPS28, MAT2A, NUBP1, DTL, PPP4C, RPL7, PAK1IP1, PAFAH1B1, RPS11, POLR2K,
H2BC9, DYNC1I2, USP17L5, SF1, HSPA9, RPL27A, MAK16, YJU2, ACTR10, CCT8, DDX56, CARS1, INTS6, LSM2, TRMT112, RPS19, CFAP298, MED6, RUVBL2, GNL3, LUC7L3, SMU1, SART3, H2BC4, CRNKL1,
IGBP1, BIRC5, PIK3CB, DHDDS, CLSPN, WRN, GINS2, SNRPD1, MED11, TRAPPC3, RPLP1, RRN3, MCM2, COPB2, COPB1, LTO1, PPP1R11, CENPM, PSMA2, CDC23, DTYMK, NSF, DDX54, MCM5, YRDC,
RPS21, HEATR1, SNRNP25, EIF6, C12orf75, TRNT1, FARSB, POLR3B, DBR1, H2BC3, CKAP5, HMGCS1, SEC13, RBMX, RANGAP1, EXOSC4, PSMD12, SMC4, ALDOA, PCID2, PRMT1, GTF2B, CSNK1A1, RSL1D1, ZWINT,
SF3B2, THOC2, RBM17, EIF4A1, POLR2C, MCM6, RPL18A, RFC5, GMPPB, H2BC18, INTS9, EIF1AX, FNTB, CDT1, SOD1, PSMD2, PSMC3, RPL10A, DNAJA1, LYRM4, CHCHD4, MED27, SNRPD2, ABCB7, PKMYT1,
TARS1, EIF5A, RACK1, TUBG1, USP39, TRAPPC1, RIOK1, PRPF31, NUP93, CCT4, CENPK, EIF3D, UFD1, LSM5, NCBP1, MED22, TRAPPC2, NOP16, SUPT4H1, XRN2, ALG2, RPL35, EIF4E, CIAO2B, VARS1,
AARS1, UBA52, RAB10, PCBP2, RHEB, XRCC6, PSMB5, DDX39B, PSMB3, SNW1, RPS5, RRS1, RPL22, POLR2H, EPRS1, TSLIG1, POLR2E, EIF2S3, RPS7, PRC1, RPL19, BCL2L1, RPLP2, NIFK, RPS14,
ERCC3, RPS27A, CDC37, NAT10, DKC1, SDAD1, PGAM4, ANAPC1, TIMM13, TRAPPC8, RBX1, CDC20, TICRR, POLR2G, CTDP1, ELP4, CDC5L, H2AC14, IFITM3, ISCA1, POP1, PRELID1, CHEK1, RPS2, MAD2L1,
LSM7, ARL2, EXOSC7, RPP38, MED14, RPA2, CHMP2A, TBC1D3F, HDAC3, LSM4, DDOST, RAD51, NUS1, NIP7, EIF2B2, QARS1, GTF2A2, KCMF1, U2AF1, NAPG, EIF2B5, RPL13A, DHX37, SLU7, SF3A3,
CEBPZ, ESPL1, TSG101, INTS11, MED20, GOSR2, RCL1, SRRT, COPS2, PSMD11, FAM50A, HJURP, RPL14, RBBP5, MTBP, ELP6, ATP6V1B2, CDC123, TTI1, ELAC2, RBBP6, PGGT1B, GTF3C2, DUT, ABCF1,
ACTL6A, TARDBP, PRPF38B, GGPS1, ALG1L1P, CMPK1, ACTR8, EIF3M, WDR43, CENPA, MFAP1, TUBGCP4, OGT, KRAS, GUK1, TXNL4A, COPA, RPL18, MRPL34, RPS9, FARSA, NUDT21, PAM16, ISCU, HAUS3,
ZNF705D, EIF3I, AAMP, UBE2S, EXOSC2, PRIM1, NPLOC4, PSMB2, FDX2, SYMPK, TCP1, TERF1, RBM14, MRPS21, TPT1, DNAJA3, WARS1, SPOUT1, POP4, POLA2, CHAF1B, SNAPC4, PSMC6, STX5, MCM4,
AQR, DHX8, RPL32, AHCTF1, TOMM22, RPS24, TRIM37, NAPA, ZRSR2, TP53RK, SS18L2, ZPR1, BYSL, GRPEL1, LSM3, BCAS2, ZNF141, HAUS7, FNTA, DDX27, COPS8, PCBP1, ERH, DDX18, DONSON,
SKIC8, RNPC3, KAT8, ATP5PB, SPDL1, BRF2, TXNL4B, SSU72, DHX15, HAUS6, SRPRA, DDX49, CNOT3, HAUS4, LARS1, TMA7, WDR33, RABGGTB, NOL9, CDC45, CINP, WDR25, EXOSC6, EIF2B4, LSG1,
GARS1, ELP3, ADSL, CENPN, RIC1, NUTF2, NCAPG, DDX21, POLR3F, U2AF2, AFG3L2, TOPBP1, RPL27, HCFC1, THG1L, TOP2A, GRWD1, SNAP23, BRF1, ELP1, GPN1, POLR2L, NUF2, DDX10, STRAP,
CDK9, TANGO6, DDX47, TTC1, ATP6V1E1, RFC4, NGDN, SSRP1, SF3A2, NOL12, TUT1, NVL, NEDD1, UTP20, CRCP, POLR3H, CDC6, CDK7, WDR18, POLR3K, RPL7L1, RBBP4, PMF1-BGLAP, ELOB, UTP15,
VIRMA, NOL6, ZNHIT2, FIP1L1, UBA1, H2BC11, RPL22L1, PPP1R7, CDC73, RTCB, SYS1, SMC1A, GPN2, TRAPPC11, SUPT16H, DPH3, CTU1, EXOSC9, SDHC, POLD3, SF3A1, IMP4, DYNC1H1, PRPF8, MASTL,
KRTAP4-11, MYC, PRAMEF5, MDN1, GINS4, SCFD1, THOC7, SAE1, SNRPE, NAA50, DSTN, BUB3, 729574, EIF2S1, ACTR2, GGTLC2, SAP30BP, CHMP6, GTF3C1, LCE2A, MAX, OPA1, EIF2B3, PWP2, BRIX1,
BMS1, METTL16, DCTN3, SAMM50, MFN2, ARFRP1, HMGN5, BOP1, PPIA, PRPF39, MT1H, MRPS10, RBM22, SNRNP200, PSMA1, KRTAP5-10, YKT6, PSMD14, U2SURP, EXOSC5, UBE2M, INTS4, CCT7, DDB1, NDUFB3,
ATP6AP2, KPNB1, POLD2, GTF2E2, IPO13, DDX59, PDCD7, RPE, MED12, NOL10, RPL38, INTS7, CSTF3, EEF1B2, PISD, MCTS1, NOC2L, STK3, DCTN4, RFC2, PLGLB2, CDCA8, PPP1R8, USP9X, NKAP,
EMC3, PSMD4, RRP9, NUP214, PSMB4, RPS13, COPS6, TNPO3, WDR46, TMEM230, TUBGCP3, XRCC5, MED31, TUBGCP2, RAE1, TIMM44, PGD, SKA1, BCLAF1, NSA2, DDX20, POLR1E, RCC1, PSMB7, MRPL50,
UTP4, CTPS1, TFIP11, AMD1, TINF2, PELO, ARCN1, ZNF285, UXT, SAP18, ERVW-1, UBE2C, ERCC2, PABPN1, TBCD, RHOQ, TXN, MYBL2, RNPS1, LAMTOR3, ELP2, PPA2, ANKLE2, DHPS, TMED10,
SSB, MRPL45, PFDN2, CENPC, BNIP1, MMS19, PLRG1, BNIP3, THOC5, ELP5, RFC3, FSAF1, ARGLU1, HAUS5, RABGGTA, TEX10, TAF1, RRM2, NPAT, SEC61G, EFTUD2, MIOS, RPAP1, MAGOH, ANAPC5,
NUP85, GPS1, UPF1, FBXO5, SNRNP27, RPS6, CCT2, NCAPH, TOMM40, CWC22, MT1E, MCPH1, PRAMEF6, GNL2, UQCRFS1, URI1, PRMT5, TOMM20, GTF3C5, ADSS2, DR1, SMS, COX17, RBM25, NRDE2,
MRPL35, SLC9B1, CTU2, IFNGR1, PGK1, NUCLEOLIN, CIAO1, ZNHIT6, NAA15, DHX16, LSM12, NUBP2, DSCR4, CAB39, MPHOSPH10, RPLP0, GPKOW, POLR1A, SUPV3L1, TAF6, SRBD1, CKS2, INTS2, SMC3, PSMD3,
ERGIC2, EXOSC8, RACGAP1, TUBA1C, DDX24, GRB2, ISY1-RAB43, CHERP, ZNG1A, MED28, HUS1, TPX2, NUP155, TRNAU1AP, TBL3, NSL1, NDOR1, INTS12, TCOF1, WDR1, RRP1, DIMT1, PSMD6, MEPCE, MYBBP1A,
EIF3A, KCTD9, NOP14, INO80, ALYREF, MRPL47, PWP1, NOB1, KRTAP5-6, RPP14, DCTN5, SRFBP1, TRAPPC5, TBCA, LDHA, NELFE, NDUFAB1, NUP98, CUL3, RAD51C, PNN, ANAPC2, ATP6V1G1, TPTE2, TAF1B,
PSMA5, MED30, RPL35A, PPP1R2, OTUD4, UBA6, DMAP1, RBMX2, NUP160, NARS2, CSNK2B, TAF1C, MRPS14, DENR, TVP23C, RAMAC, ATL2, H2AC15, PPP1R10, INCENP, SNAPC1, MTOR, KANSL3, UTP11, TMEM183A,
PDCL2, PSMD13, CCNA2, EIF3E, NAA20, PABPC1, RBM10, GFM1, TUBGCP6, TPRKB, UBA2, DEFB129, EIF3J, LCE1F, POLR3C, PSMG4, EXOSC3, DUXA, TBCB, ORC4, GNAQ, PDE6H, TLK2, EIF3CL, TRIP13,
MRPL41, TRIM49D1, SRP9, CENPI, PSMA4, COPE, SMC2, COPZ1, AKR1B15, HNRNPC, RGS13, DCTN2, CLNS1A, VCY, GATB, PPP1R15B, RNGTT, PDCD11, PSMG3, DEXI, ABT1, NMD3, WDR82, GEMIN6, UBE3D,
CRKL, FBXO42, CCT5, TAF1A, PRPF40A, TIMM9, NLE1, PRPF6, WDR5, THOC3, ECT2, TTC4, MTREX, CS, RRP12, DCTN6, PRR13, RNF20, NUP133, SIN3A, SUMO2, TUFM, MLST8, UTP6, PRPF3,
CRLS1, UQCRQ, DAP3, CENPE, ARPP19, XRN1, SUPT6H, ZNF730, INO80B, H3C13, MRPL57, LGI1, CCNH, USP37, BRD4, NXT1, UROD, USPL1, RNF113A, EWSR1, PSMC1, MIS12, XPO1, EXOC5, H2BC8,
JTB, RBMXL1, GTF2F2, NHP2, MRPL4, MOCS3, ARMC7, SNRNP70, CDK11A, SLC25A26, ZMAT5, SDHB, TAF2, LCE1A, POLR3G, H2AC16, CNOT7, DDX52, PPA1, GTF2H2, DHFR2, GEMIN8, KANSL1, NELFB, AATF,
RIOK2, RPS10, MRPL32, ICE1, OTOP1, CCNC, LTV1, GFER, TAF10, PGAM1, POP7, NAA10, H2BC6, RPP30, URM1, EIF5B, RMP64, SLC35B1, HSCB, TRRAP, UTP25, WTAP, SLC2A1, CTNNB1, NRBP1,
FCF1, SLC25A5, INTS8, RPL29, HAUS8, ATP6V1D, POLR1B, ARIH1, UBB, SEH1L, FAM25A, H3-4, CMTR1, GNG5, NUDT4, IPO11, RLIM, WDR24, WDR36, CIAPIN1, SRP72, TSR1, EMC7, ILF2, EIF3C,
BANF1, DEFB103B, SNF8, RAB28, RPRD1B, CHAF1A, POMP, PNPT1, POLR2D, LIN52, GNL3L, KRTAP4-8, BUB1, LIAS, SNAPC2, OSGEP, LGSN, NPM1, KANSL2, PHAX, CRCT1, RB1CC1, MED17, COX6C, ZNF91,
MRPL36, NIT2, NDUFS2, METAP1, SKIC2, TIMELESS, CPSF6, NMT1, NFYC, MRPL16, MED4, PREB, MARS2, SPCS3, CYCS, RBM48, HNRNPU, RNMT, ALG11, ISY1, THAP1, RPL26L1, GEMIN7, CTCF, EIF5AL1,
EIF5, TACC3, PKM, YIPF5, EEF1G, SRRM1, BCCIP, NUP153, UTP18, HMGA1, ATP5MG, MCM3, GTF3C3, NELFCD, DNAJC11, TFRC, RRP7A, MRPL27, MVK, ZNF335, MRPL21, ZCCHC9, CACTIN, TAF7, AURKA,
KDSR, PDRG1, LCE2B, FAM185A, SF3B4, RPP21, TADA2B, DHFR, MZT1, RPF1, SSX4, URB2, ZNF407, TTI2, POLA1, MRPL54, NRBF2, AKTIP, SDHD, HYDIN, FBLIM1, SINHCAF, FNBP4, MRPL58, CFL1,
ZNF658, NUDC, UBE2L3, TIMM10, CBX3, NOC4L, SUCLA2, PNO1, MRPL48, LIMS4, CCDC59, MRPL43, NDUFB9, RCN1, EXOC3, ATP6V1H, RTEL1, TIMM22, CTNNBL1, ING3, ESF1, GBF1, GABPA, NOPCHAP1, FAR2,
H2AC17, HSD17B7, PTMA, RPUSD4, PSMD1, MCM10, WDR70, RASA4, SARS2, WDR3, VPS35, PPP4R3A, GOT2, RDM1, EIF2S2, ZNF519, VPS28, GTSE1, ATP6AP1, POLR1C, TUBA1B, RRAGA, SLC25A38, MPPE1, POLR2I,
FAM204A, CEP350, SNAPC3, GTF2E1, MMGT1, PIN1, ETF1, NUP50, SPIC, NOP53, YWHAE, XAGE3, PSMB1, DPCD, SLC20A1, HSBP1, ACTB, GTF2A1, ISG20L2, WDR12, PSMD7, ERLN, KRTAP5-11, BUD23, NDUFA11,
LCE2C, SBNO1, BMI1, MPHOSPH6, KRTAP5-1, MRPL46, ESS2, DHX38, MRPS6, NAA38, SMNDC1, LAGE3, ID2, CEP55, PRPF18, ZBTB17, KAT7, SMARCA5, EXOC8, ATP5PD, ARMC10, ATXN10, RRP15, KRTAP9-4, HEPN1,
RPAP2, YAE1, BPNT2, MVD, UBE2D3, MORF4L1, ENY2, LSM11, ATP5PO, ARHGEF35, RBBP8, KLF5, ST3GAL1, PPP2R1A, CHCHD3, DHX36, VMA22, DNAJC8, NOM1, AKIRIN2, GTF2H2C, DAP, MED10, ZNF107, DDX46,
COX7C, TCEAL7, ZNG1C, ANP32B, PES1, BDP1, IGLON5, S100A7A, PIN4, ACIN1, ATP5MK, SKA2, NDC80, HINFP, DNLZ, SNRPC, ADH6, DDX23, GTF2H1, PPP1R12A, LLPH, LETM1, CNTNAP3B, TGS1, LCE2D,
USP7, TFDP1, CAD, OIP5, SON, EP400, RPP40, TBC1D31, SGO1, ORC1, KIAA1143, NDUFA5, PCF11, RPN2, USP10, MRPS22, TRMT5, LAMTOR1, EGR2, WFDC9, PTPN11, MCM3AP, BOLA3, MRPL28, ELOF1,
KRABD4, ME2, SETD1A, SLC25A33, ANAPC4, WDHD1, ANKRD49, TMEM258, ATP5F1B, COX20, ZNF681, BTAF1, SLC30A9, SASS6, LIMS3, PFDN1, EXOSC1, ELL2, RFC1, RFK, TOP3A, RPS29, AKR1D1, HMGCR, GOLT1B,
METTL14, MRPL42, ZNF492, FKBP1A, EMB, POTEJ, PALS2, E2F3, SPDYE1, AZI2, NDUFAF1, TWF1, SNRPB2, DNAJC17, KRTAP5-8, GPN3, WAC, ELF2, CIAO2A, DELEC1, TTK, OCIAD1, ATP1A1, WAPL, RPL24,
ATP5MGL, NRF1, SUZ12, TPR, PRAC1, MYH9, HEATR3, TAS2R19, NDUFA8, CEND1, IK, H2AJ, POLE, CCDC90B, CENPL, VTI1B, IARS2, MRPS25, TAF8, TLK1, AFG2B, CENPT, C8orf44, GAK, PRDX3,
AIRIM, RMP24, MRPL14, UBE2V1, POLR3E, SMARCE1, DZIP3, PTGES3, MMS22L, NDUFA6, H2BC5, MED7, PSMC4, KRTAP12-4, WBP1, WFDC13, SKP1, VPS29, DBF4, ANAPC11, ASNS, DAZAP1, TRPM7, NUFIP1, ASCC3,
GINS3, CHMP3, MRPL38, ATP6V1F, TFAM, SRP68, MRPL15, MED19, RPL28, CACYBP, YME1L1, DDX41, VPS18, STRADB, TUBB, TAF12, TRAPPC13, STX18, VNN2, NOL7, GRK4, IMMT, GTF3A, FZR1, ARHGAP11A,
ACTR3C, PPIL4, SNRNP35, NXF1, YY1, LYRM2, BAK1, ANAPC15, AK6, KIAA2013, AP3S1, GOLGA6A, PPP4R2, GCSH, SPRR2G, H2BC13, THAP5, MYL12A, WFDC6, BACC1, CTAGE9, RTRAF, YWHAZ, SLC25A41, MTRF1L,
TIMM17A, C9orf85, CLASRP, BPTF, DNAAF10, NAMPT, ESCO2, TAMM41, SCAP, ZNF559, BIRC6, SRCAP, SLC39A7, PIK3C3, YES1, DPY19L4, QRSL1, POLR1G, YJU2B, TRMT10A, YTHDC1, SKA3, NOP56, FAM32A, RTTN,
SMC6, DDX51, EML2-AS1, GPX4, KRR1, CDC42, GLRX, TMEM50B, ATP5PF, MAD2L1BP, UBE2NL, TRMT6, GLRX5, UQCRC2, UQCRB, NOL11, TUBE1, SHQ1, ZNF736, DGCR8, PRKACA, SPRTN, INTS3, CCNG1, GTF3C4,
INTS1, TMA16, HBS1L
